Organism: Homo sapiens
Source: Enrichr library LINCS L1000 Chem Pert
Set type: genes differentially expressed after treatment with a drug or compound
Resource: https://clue.io/

Up-regulated or higher (35):
- PRPH (peripherin)
- INF2 (inverted formin 2)
- TMEM267 (transmembrane protein 267)
- EID1 (EP300 interacting inhibitor of differentiation 1)
- MPC2 (mitochondrial pyruvate carrier 2)
- ITGA5 (integrin subunit alpha 5)
- GRIN1 (glutamate ionotropic receptor NMDA type subunit 1)
- ITGA6 (integrin subunit alpha 6)
- LIMCH1 (LIM and calponin homology domains 1)
- CDV3 (CDV3 homolog)
- CDKAL1 (CDKAL1 threonylcarbamoyladenosine tRNA methylthiotransferase)
- TRPM3 (transient receptor potential cation channel subfamily M member 3)
- ILF2 (interleukin enhancer binding factor 2)
- LOC100170939
- TJP1 (tight junction protein 1)
- KLF3-AS1 (KLF3 antisense RNA 1)
- KCND3 (potassium voltage-gated channel subfamily D member 3)
- METTL4 (methyltransferase 4, N6-adenosine)
- HIC2 (HIC ZBTB transcriptional repressor 2)
- TSPAN6 (tetraspanin 6)
- NOC2L (NOC2 like nucleolar associated transcriptional repressor)
- DCAF6 (DDB1 and CUL4 associated factor 6)
- DLK2 (delta like non-canonical Notch ligand 2)
- JPT2 (Jupiter microtubule associated homolog 2)
- HLA-DRA (major histocompatibility complex, class II, DR alpha)
- RPAP1 (RNA polymerase II associated protein 1)
- CPOX (coproporphyrinogen oxidase)
- XK (X-linked Kx blood group antigen, Kell and VPS13A binding protein)
- EPB41L1 (erythrocyte membrane protein band 4.1 like 1)
- ING1 (inhibitor of growth family member 1)
- DMWD (DM1 locus, WD repeat containing)
- H3C11 (H3 clustered histone 11)
- FZD7 (frizzled class receptor 7)
- DPT (dermatopontin)
- TMEM231 (transmembrane protein 231)

Down-regulated or lower (70):
MEIS3P1, GFPT1, NPAS2, KLHL21, ITIH3, ATXN10, NRG1, MAP2K2, ARHGAP33, NPHS2, AURKA, TESK1, PSMC6, LOC220594, GOSR1, CHD8, ARHGAP25, CLSTN1, GRM5, COIL, IFNGR1, TAPBPL, COPZ1, APOE, GNG11,
KLHL23, ITM2B, REEP4, HDAC6, CDKN2D, PRAMEF11, NCR3, CA4, ZNF787, COL8A1, AMACR, ADAM17, CACNB1, ZWILCH, ZSWIM1, CTSB, NPHS1, ABHD2, BHLHE40, HTR3A, ANK2, DOCK6, CHRNA4, BCLAF1, ATG3,
DRD1, MTMR7, ZSCAN2, ZSCAN18, NBR1, TAF6, AKT1, GATA2, ATP2B1, IGSF9B, ZSCAN5A, DHRS2, JPT2, ACTL6B, PLK1, SSBP2, ACTL8, KLHL22, CYP2A7, PPP1R7

Gene list: CPC016 SKB 24H-sb 202190-10.0
